LZTS3
Homo sapiens, CM4AI KOLF21J CRISPRi Gene Perturbation Atlas, Harmonizome

Up-regulated genes (225):
ABCA13, ABCG5, ACOT12, ACOX1, ACSBG2, ADAM2, ADRB1, ADRB3, AKR1D1, ANAPC10, ANAPC16, AQP4, ARCN1, ARGFX, ARL17B, ASAH2, ASCL1, ASPDH, AVP, B3GNT6, BIN2, BTNL9, C11orf87, C17orf113, C19orf84,
C1QL2, C4orf50, CACNG1, CAPN13, CATSPERD, CBY2, CCDC198, CCN5, CD160, CD300LF, CD8B, CDC42, CEMIP, CFAP300, CFI, CHRNG, CIITA, CMPK2, CNGB1, COL17A1, CPZ, CRLF2, CSTF3, CYP2C19, CYSLTR1,
DAB2IP, DAPL1, DAZAP2, DCAF12L2, DDN, DDX42, DKK2, DMP1, DNAH1, DNHD1, DUSP29, EPSTI1, ERGIC2, ETFBKMT, ETV2, FBXL8, FNDC5, GALNTL5, GBA3, GCSAM, GH1, GJC2, GK3, GLOD5, GMPPA,
GNLY, GPR6, GPX1, GRXCR2, HEATR9, HK3, HMGN2, HNF4A, HRG, HTR1B, IGFL2, IL17B, IL1A, IMPG1, INO80E, INSRR, ITGA11, ITGA5, KCNA5, KCNAB1, KCNN4, KCTD19, KPNA6, LCN12, LGALS4,
LGMN, LHX5, LILRB4, LORICRIN, LOXL4, LPIN3, LRRC61, LRRC71, LRSAM1, LTBP4, LYVE1, MAPK11, MBP, MCHR1, MED13, MS4A18, MS4A4A, MS4A4E, MUC1, MUC13, MYEOV, MYL7, NAA38, NANOS2, NCBP2,
NHEJ1, NKX6-3, NMBR, NOBOX, NOP9, NOSTRIN, NT5DC4, NUPR1, OR2A25, OR4M2, OR51M1, OR5AN1, ORAI2, OTOP2, OTUD6A, PAGE4, PAK1IP1, PCDHAC2, PCDHB8, PGLYRP2, PLPP4, PMS1, POLE4, POTEI, PPEF2,
PRDX1, PRM1, PROC, PSG3, PSG8, PTCRA, PTK6, PTPRH, RAD50, RERGL, RHEX, RMDN2, ROPN1L, RPL13A, RPL24, RPL36A, RPS6, RPUSD2, RSPO3, RXYLT1, SCOC, SELPLG, SERPINF1, SIX6, SLC17A6,
SLC22A8, SLC6A2, SLN, SLX4, SMCO1, SMIM5, SNX31, SPATA46, SPATA7, SPATS1, SPDYE11, SPEGNB, SRD5A2, SRRM2, SSTR3, SSTR5, STRA8, SULT6B1, TAS1R3, TBC1D21, TCN1, TDRD1, TECPR2, TEKTIP1, TGM7,
TLR8, TMEM132E, TMEM191B, TMPPE, TMPRSS11E, TNFRSF9, TPPP, TRAPPC4, TRPC7, TYRP1, U2SURP, UTS2, VAX2, VMA21, WBP2NL, WFDC11, WFDC8, ZAN, ZMYND10, ZNF324B, ZNF397, ZNF467, ZNF544, ZNF792, ZNF99
